Organism: Homo sapiens
Source: Harmonizome dataset Tahoe Therapeutics Tahoe 100M Perturbation Atlas
Set type: drug perturbation
Association: gene-drug perturbation associations by differential expression of gene following drug perturbation
Measurement: gene expression by RNA-seq

Increased expression (100):
GAPDH FMN1 RPL37A ZSWIM6 SLIT2 RPS12 RPL12 RPS3 VCL HSP90AA1 TLE4 RPL19 DKK2 RPS23 DST RPS17 LGR5 EEF2 ITGA2 SPARC PCDH17 EIF1 RPS27A RACK1 RPL26
SLITRK6 HOMER1 RPL37 ZMIZ1 ASPH KLF6 FAM107B LRFN5 RPL18 RPL4 TPI1 DNAH14 TCF7L2 VDAC1 RPS5 PKM VIM INTS6 ARL6IP1 PRKCA HSPD1 TPT1 EPHA7 PMAIP1 JPT1
SIK3 TOP2A CRH TIMP3 MMP16 FN1 CTNNA1 DNM3 LPP ENO1 LONRF2 STC1 TNFRSF19 HERPUD1 RPL31 CRABP2 ITGA1 MKLN1 HS3ST3A1 PDE4D MBNL1 CADM1 BICD1 KAT6B LIMA1
BRD2 SRP72 SIK2 RPL32 SOX9 SLC25A3 RPS2 PEAK1 STAT1 RPS8 RSU1 VCP MYH9 PDLIM5 GLCCI1 PTPRM CCND1 INHBA PCBP2 PCDH11Y BDP1 RPL30 VMP1 ST13 BACH2

Decreased expression (100):
DDX1, NRG1, IGF2, NALF1, GBE1, LSAMP, AKAP12, ZBTB20, MSI2, FNDC3B, LPIN1, AKT3, UBR5, DPH6, LIMCH1, PTMA, FRMD4A, LINGO2, COL3A1, IMMP2L, HNRNPA2B1, PARD3, MED13, PHIP, SMG1,
IER3, FBXL20, NAMPT, NPEPPS, RPTOR, FNBP1, IGF1R, RNF213, ACBD3, GOLGA4, NFAT5, BMPR2, CD55, SLC25A37, ARHGEF12, RBPJ, SMARCC1, OGA, RB1CC1, SLC6A6, BCAS3, USP34, MLLT3, SMYD3, MON2,
AFMID, SPAG9, KPNB1, IGF2BP2, MARCHF6, SSBP3, RPLP1, DLC1, DMXL2, S100A6, CAMK1D, EIF4A1, WDR45B, HSPA5, CUX1, TMEM123, SEPTIN2, DYNC1H1, NDRG1, PRPF40A, TBX2, WSB1, PFKFB4, CEMIP, CD46,
CEP95, RPL38, PLEKHA5, CPED1, MARK3, CDK19, GSK3B, SLC44A1, ELP2, ANK3, SCLT1, AUH, DCAF7, HMGB1, AKAP13, RREB1, SBF2, PPP4R3B, GLG1, HELZ, HNRNPK, PTK2, RIGI, DDX56, MATR3

Set: Belzutifan_CHP-212
Belzutifan perturbation in CHP-212 cell line (Tahoe Therapeutics)
